# Differential Programming Aicda Mice GSE47703 1

Organism: Mus musculus
Source: Enrichr library RNAseq Automatic GEO Signatures Mouse
Set type: genes differentially expressed between conditions of a GEO RNA-seq study

Up-regulated or higher (250):
Aars1, Abcb1b, Acsl4, Adam9, Aebp2, Agpat5, Ahcyl, Ak2, Akap1, Aldh18a1, Alpl, Ankrd33b, Arhgap11a, Arhgap19, Arid5a, Asns, Atf5, Auh, Aurka, Aurkb, B4galt1, Batf, Bcat1, Bcl2a1b, Bcl2a1d,
Bcl2l1, Bcl2l11, Bhlhb9, Birc5, Bub1b, Casp3, Ccnb1, Ccnd2, Ccnf, Cd44, Cdc20, Cdc25a, Cdca2, Cdca8, Cip2a, Cited2, Ckap2, Cks1b, Cldnd1, Clic4, Cnot9, Cpox, Ctps1, Cyb5b, Cyp51,
Dbf4, Dhcr24, Dhcr7, Cit, Diaph3, Dlst, Dut, Ebi3, Efhd2, Efl1, Eif4ebp1, Eloa, Elovl6, Eprs1, Ercc6l2, Erg28, Ergic1, Ero1a, Exo1, Ezh2, Fabp5, Fads1, Fancd2, Fasn, Fdft1,
Fdps, Fen1, Fignl1, Flt3, Flvcr1, Focad, Gart, Gemin5, Gen1, Glipr1, Gm13237, Gm7336, Got1, Got2, Gphn, Grn, Gstt2, Gtse1, Heatr3, Hells, Hk2, Hmgb2, Hmgcr, Hmgn3, Hmmr,
Hsd17b7, Hspa13, Htr7, Iars1, Idi1, Ifih1, Ighg1, Il2ra, Incenp, Inf2, Insig1, Ipo5, Sco1, Klhdc2, Lactb2, Larp1, Lman1, Lmnb1, Lpcat3, Lrp8, Lrrc59, Lss, Ly75, Map3k20, Mapk6,
Mcm3, Mif, Mis18bp1, Mreg, Msmo1, Mtdh, Mthfd1, Mthfd1l, Mthfd2, Mvd, Mvk, Mybl2, Nabp1, Ncapd2, Ncaph, Ndc1, Nek6, Nfil3, Nfkb1, Niban1, Noc4l, Nomo1, Nsdhl, Nudcd2, Nudt5,
Nup62, Nup85, Nusap1, Odc1, Orc2, Orc6, Phf10, Phgdh, Pim1, Pkm, Plagl2, Plpp5, Plscr1, Pmepa1, Pop1, Ppp2r5d, Prdx4, Prmt2ip, Psat1, Psrc1, Ptch1, Lars1, Rcc1, Rdh11, Rfc5,
Rilpl2, Rnaseh2b, Rnf19b, Rrm1, Rrp1b, Samsn1, Sc5d, Scarb1, Sec61a1, Sephs1, Sesn2, Sfxn1, Shcbp1, Shmt1, Shmt2, Siah2, Siva1, Slc15a3, Slc16a1, Slc19a1, Slc19a2, Slc25a13, Slc2a6, Slc30a4, Slc31a1,
Slc43a3, Slc7a1, Slc7a3, Slc7a5, Smyd2, Snd1, Acat2, Sowahc, Spc25, Sqle, Srm, Ssr1, Ssr4, St7, Stard4, Stat5a, Sytl3, Tacc3, Tagap, Tdg, Tfdp1, Tfrc, Ticam2, Ticrr, Tipin, Tjp2,
Tmem176a, Tmem176b, Tmem41b, Tnfaip3, Tpi1, Trip13, Tspan3, Ttll12, Tubb6, Tyms, Ube2c, Uck2, Ung, Utp4, Wdhd1, Wdr59, Xpnpep1, Xpot, Yars1, Zbtb32, Zfp280b, Zmat3, Zwilch, Zwint

Down-regulated or lower (250):
Atp10d Malt1 Traf5 Slc25a37 H2-Eb2 Blk Cerk Mark2 Fcmr Calhm2 Map3k11 Sh2d3c Abcd1 Nxpe2 Ighd Trib2 Arrb1 S1pr1 Cd2 Il16 Ssh1 Morc3 Hsdl1 Prkd2 Stk10
Tlr1 Gpd1l Pcmtd2 Dtx1 Trim65 Hck Rnf122 Lynx1 Myl12b Pbxip1 Grk6 Foxo1 Tnk2 Ublcp1 Rnf167 Hdac10 Chst3 Vezf1 Arhgap4 Card6 Pik3r1 Mindy1 Phf1 Pdcd4 Chst15
Cd38 Cables2 Add1 Ptprj 4930523C07Rik Neurl3 Ppp1r13b Jakmip1 Il17ra Rasgrp1 Dok3 Uckl1 Bcl6 Snn Susd6 Snap29 Abcg3 Filip1l B4galnt1 Lax1 Tcp11l2 Inpp5f Hhex Hip1r Sgms1
Il10ra Rassf3 Apoe Tbc1d10c Plekhm1 Asb13 Pgap1 Scml4 Pxdc1 Eeig1 Pde7a Ctsh Ptprc Xkrx AB124611 Pik3c2b Cyb561d1 Atg16l2 Adrb2 Atp2a3 Ripor2 Map3k1 Ebf1 Lpar2 Icam2
Ptk2b Entpd5 Tasor Mrgpre Nuak2 Rnase6 Sun2 Il27ra Cr2 Gdf11 Sat1 Ube2d1 Socs5 Brwd1 Sharpin Kctd12 Pacs1 Irf2bpl Dedd2 Fcrla Fcrl1 Sorl1 Slc44a2 Sfxn3 Dgkz Rasgrp2
Smim14 Sipa1 Nfatc1 Lats2 Zmym5 Rin3 Lbh Cfap43 Foxj2 B3gnt5 Prr12 Rasgef1b Rassf5 Lrch4 Dmac2 Trim30b Nrbp1 Ltb Ets1 Nrm Fgd3 Zfp943 Aldh2 Lgals8 Arhgef18
Kbtbd11 Acsf2 Rgl2 Mllt6 Rhoh Cblb Samd9l Mylip Serpinb1a Gga2 Lmbrd1 Rhbdf2 Herc4 Rubcnl Mgrn1 Adgre5 5031439G07Rik Sell Lyn Tspan32 H2-Ob St3gal1 Pxk Pcif1 Lpar6
Arhgap45 Dennd6a Slc28a2 Bin2 Ezh1 Sesn3 Txndc16 Icosl Klhl24 Sesn1 Ralgps2 Zfp652 Sh3kbp1 Cd55 Nipal3 Zfp740 Dgka Tec Ttc7 Plekha1 Susd1 Tgfbr2 Cacna1i Zfp36 Slc15a4
Tle3 Pecam1 Hps3 Gpr174 Srpk3 Mical1 Mif4gd Arhgef3 Myo1c Inpp5k Kmo Rnpepl1 Sema4d Nr1d2 Add3 Cbx7 Tesk1 Ly6d Zdhhc18 Tor4a Bank1 Ncf4 Zfp318 Map3k14 Cdk19
Marchf1 Ppp3ca Sbk1 Snx30 Lrrc61 Retreg3 H2-Oa Mtss1 Hvcn1 Cnr2 Crebrf Acss1 Tpcn1 Gucd1 Mapk11 L3mbtl3 Rasa3 Hivep2 Itgb7 Rgs14 Rnf144a Acap1 Zbtb4 Tk2

Study: GSE47703
